Organism: Homo sapiens
Source: Enrichr library LINCS L1000 Chem Pert
Set type: genes differentially expressed after treatment with a drug or compound
Resource: https://clue.io/

Up-regulated or higher (42):
ABL1 ADCY9 AKAP13 ARHGAP28 ASMT ATP6V1E1 BATF BCAR3 CA12 CACYBP CBFA2T2 CDH3 CDK2AP1 CHRDL1 CHRNG CLPX COLGALT2 DHRS12 DLGAP1 DLGAP4 DSG2 DSP EP400 GBE1 GNB5
GRM4 GYG2 IL13RA1 KERA LMO4 LSM14A MARS1 MELK NAXD NOTCH1 NPM1 NPRL3 NR0B1 NR0B2 PROS1 TMEM74B ZXDC

Down-regulated or lower (7):
AURKA, CDX4, CEP131, CTNNA1, ESRRA, GZMK, SYK

Set: CPC009 A549 6H-thiothixene-10.0
